Organism: Homo sapiens
Source: Enrichr library Table Mining of CRISPR Studies
Set type: hits from tables of published CRISPR screens

Genes (9):
ABL1, BCR, CDH13, EGFR, EPM2A, IGF1R, MAP4K3, PPT1, RREB1

Gene list: Support negatively comparisons positively experimental, PMC4290824 (Table2)
Study: PMC4290824
